# CRCGN017_MCF10A.WT.HP_24H:K07

Organism: Homo sapiens
Source: Harmonizome dataset Carcinogenome Chemical Perturbation Carcinogenicity Signatures
Set type: small molecule perturbation
Association: gene-small molecule perturbation associations by differential expression of gene following small molecule perturbation
Measurement: gene expression by L1000 assay

trichostatin-a 10.0 um perturbation at 24 h in MCF10A.WT.HP (Carcinogenome)

Increased expression (1000):
NOSIP, PRAF2, PLA2G15, MCOLN1, DNM1, SKIC2, WFS1, ALDOC, RAP1GAP, HMOX1, FGFR4, STXBP1, TCFL5, GAA, PHKG2, NUCB2, TBC1D10C, TUBB2B, INSIG1, TCTN1, FOXO4, RMC1, CDKN1C, ST3GAL5, STX1A,
ATG2A, CASP9, NPC1, ABCF3, UBE4A, VPS8, GNAI2, YIPF1, CEMIP2, SPSB3, KCTD5, RAB3A, KIF5C, HECTD3, GNG7, DYRK3, CCS, CDK5, STAT3, CLBA1, GET1, GOLGA7, TUBB4A, PTPN1, ASB6,
ID2, CYB5R1, ZDHHC14, PIK3R3, ABCA7, IDUA, GCC1, IGFBP3, ACAD10, LIN37, PLD3, GABARAPL2, RBBP5, STAT1, PEPD, LRPAP1, SYNGR3, ALAS1, PGPEP1, SEPHS2, DNAJB1, IFT81, OSBPL9, LZTR1, KLHL21,
OCEL1, RBKS, SLC25A44, CTSA, USP20, WDR19, YJU2B, CRELD1, RAB4B, CTSF, SMIM29, IGF2R, TIMP2, FIG4, ATG4B, TESK2, VPS11, TM7SF2, CDPF1, TMEM59, MOSPD3, RING1, DXO, MAN2B1, INTS11,
STUB1, LDHC, RTF2, WIPI1, GNAZ, ASMTL, PGAP6, TMEM50A, CEP131, ANO10, DNAJB2, MARCHF2, LCMT1, KCTD17, SNAP29, PBXIP1, ROGDI, NFS1, HDAC5, PRKCQ, FAM50A, SLC8B1, SSBP2, CANT1, ARHGEF18,
APBB1, HDAC3, PPP2R5B, EFHC1, CLEC16A, CDK5RAP3, CMTR1, FAM117A, SPAG4, HADHB, MMP1, MAST3, HINFP, ACLY, SLC2A6, PIK3R4, GOLGB1, RUNX3, APBB3, CALCOCO1, TBC1D17, CTR9, SDF2, POLG2, DFFA,
TRIM62, CCDC92, ADGRL1, STIMATE, AGBL5, MEGF8, LGMN, RRAGD, BICRA, TKTL1, HLTF, WDTC1, DNAH3, SENP2, TMEM59L, HABP4, MYL9, DIABLO, WHRN, KPTN, TUSC2, ACAA1, PCBP3, STX5, FBXO2,
SETD3, CYB5R3, MARK4, CIB2, FDXR, MSH5, TUBG2, PNMA8A, SNAI1, NISCH, DHX40, PACS2, PSENEN, CCDC28A, SQSTM1, TBX2, PIGQ, ABCG1, GDI1, COG4, KLHL26, DDX24, GMCL1, BNIP3L, NUCB1,
RNASE7, SIN3B, CDIPT, FYN, APLP1, SLC22A17, WRAP73, AKR7A2, MAP1LC3B, PDE6D, MAP3K3, RER1, RSU1, MFAP2, ATP6V1E1, PIGT, SERINC1, BBLN, MAOB, TECPR2, RNF34, SMPD1, WHR1, ZCWPW1, SEPTIN6,
MAN2B2, YIPF3, CALCOCO2, ADRA2C, MXD4, TMEM132A, TTLL1, POP5, BUD31, ALAD, SGCE, CSRNP2, IFT20, TRAFD1, GALT, PIP5K1C, LOC124900388, UNC5B, PPP4C, MAPK3, POLD4, NME7, NXPH4, ARFIP2, GNB5,
PPFIA3, CALU, FCHO1, DKKL1, RRAS, TBPL1, IZUMO4, PZP, RRAGC, HMGCL, GALNS, SIPA1, WIPF2, NME5, ZNF331, LOC112694756, CLIP2, TFRC, EPB41L2, SIK2, ASAP3, FBXO46, UBTD1, SLC25A4, KCTD2,
LMTK1, CATSPER2, ZCCHC24, NDRG4, MAGEB2, VAMP7, PDK2, KIF3B, MLF1, CST8, TPST2, TEX2, PWWP3A, PFKFB2, TMCO1, DHX16, SPATA2, SGSM3, PLCG2, MPPED1, SMARCA1, KLHDC4, CETN2, DOK1, BCORL1,
KHDC4, METRN, CYB5R5, TSC1, FOS, FXYD7, ODF2, CARMIL1, TOR1B, PFKFB3, DBNDD1, CDC37, PLA2G6, FAH, OGFOD2, ERI3, RTN2, XAB2, GSTM3, IFI6, DHRS2, CCNL2, GCDH, PAOX, PKD1,
PRSS23, SERPINI1, INHA, HPCAL4, MALT1, KLHDC10, KCTD13, TNFSF9, LIN7B, SF3B5, ZNF277, SNIP1, SLC9A1, KIF3C, CDK11A, POLR2J3, LRRC36, NIPSNAP1, DDTL, CHST12, TBP, CUL7, DCUN1D2, GPN3, SHARPIN,
RNF114, SARAF, LMF1, ARHGAP4, TSNAXIP1, BAHD1, PIK3C3, NQO2, KIAA0513, ARID5A, CLTCL1, RNF103, RIOK3, SMARCD3, TRIM23, IFT88, LMF2, DNAL4, SLC17A7, RNF123, EPPK1, STX12, PI4KA, TNFRSF14, ZNF446,
STX7, VCY1B, AKIRIN1, HECTD4, COLGALT2, SAP25, IFT52, RRAGA, ITM2C, CRK, AKTIP, ARL3, GNS, CNPY4, ACBD4, GSTM4, NIT1, H2AC6, OGDHL, NFKBIL1, RASA4, NDRG3, INSR, CAND2, ESS2,
NECAP2, NRDC, AP5Z1, RAD17, PLEKHO2, ABHD8, HEBP1, IL11RA, MTMR14, CCNA1, ATG101, PCMT1, UFD1, ANAPC2, ACOT8, POM121, H2BC21, PCYOX1L, UBXN7, RNFT2, SEC22B, NPTXR, INPP5K, GTF2B, TMEM53,
SPATA2L, COL21A1, LRCH4, OTUD3, CST2, VPS45, ZBTB48, PRSS53, ABHD6, RAB6B, SPCS1, AXIN1, RSRP1, ZNF768, GRN, UNC119, ADGRB1, DAPK3, SYP, IRF2BP1, KDM5B, NDOR1, UBE2L6, TTLL3, SLC38A12,
ZER1, COX7A2L, SYF2, ZNF212, YPEL5, ULK1, ZNF394, WIF1, TUFT1, SDC3, TRAPPC14, THEMIS2, TMUB2, SULT1C4, RABAC1, PLA2G2D, ULBP2, PSMD13, LSM14B, ZKSCAN5, ARSA, NGFR, ZMAT5, SNTA1, MYLIP,
KIF17, ZFAND3, KIF1A, HSD3B2, KDM5A, COL9A2, PRKCZ, CUTA, ATF3, GNA11, GSTM2, DRC9, WIPI2, CLU, ZNRD2, ZBTB40, MICB, INPP5A, KCND1, KATNA1, CBX7, USP8, AAMDC, ATP6V0E2, ATP13A2,
EIF4A2, MOAP1, MLYCD, WDR25, UBL5, DALRD3, P3H1, DMPK, PEG10, GPAA1, SOX4, SFTPA2, SNAP25, TMEM127, SH3GLB2, AQP5, AQP2, ZNF778, VIPAS39, CLSTN1, CHSY1, TP53BP1, PMS2, RASL11B, SLC31A1,
NKIRAS2, CHCHD7, FAM8A1, TSC2, ZNF510, HIP1R, CDK2AP2, APOA4, RASGRP2, RGL2, JARID2, SURF1, TBC1D16, GAL3ST4, ACD, AKR7A3, NDUFB5, SHC2, SSR3, MTCL1, LMAN2L, NFKB2, ALDH6A1, CHI3L2, ALX3,
HTRA2, YBX2, SPINK2, MUTYH, SLC25A1, RABL3, EXOC3, SNAPC2, TTC3, FYB1, SEMA4F, RND1, NSUN5, MFAP1, LTA4H, ATP6V0A1, MEA1, SNN, BCAS3, DYRK1B, ENAH, SDK2, PLEKHO1, EGFL7, ACAD8,
RNF5, WASF3, FCGR1A, MICALL2, CHGB, KLHL25, REEP1, LGI2, ZNF536, NAPSA, MAPK8IP1, C6orf89, MBD1, HERC1, GLRX, SHFL, RNF40, SNCA, CLCN7, IFT27, IRGQ, PSPN, SLC35E1, KIAA0319L, ZNF79,
AGER, PHF1, ATP6V1D, HSPA1B, UNKL, ALDH2, KIFC3, PARK7, KIF2C, LPCAT3, CHKA, L1CAM, CCDC57, DCTN1, RNF25, NXF2B, UBXN1, SIRAL2, TEX14, NUP133, ZNHIT1, MSRB1, MYLK, CYTH4, TMPRSS5,
LIN7A, OTUB2, VRK3, ABCC10, PAIP2B, ATXN2, EFNA3, AGFG2, GPR137B, P4HB, TSPY2, DDOST, ESYT1, TOM1L2, CEND1, ZNF324, CPT2, LMCD1, JUND, IRF7, RAB29, KLHL24, TRIM37, CLPTM1, ARMCX3,
CLDN9, BPGM, TAF1C, BSDC1, HMGCR, TTLL7, EBI3, CIRBP, ZNF862, CLDND1, DGKD, SIRT3, ATP1B1, POMGNT1, ASTN2, FAM90A1, PHF7, ACTR5, ABHD17A, CRELD2, MRNIP, TPST1, RHBDD3, MAGT1, FTSJ3,
CHRNG, ISG15, KTN1, BEST1, CBX4, DHCR7, CDR2L, RAB5B, FGFR1, DGCR2, MVK, EIF3L, AKR1A1, HIF1AN, PLXNB3, STUM, SFSWAP, ERCC2, MBOAT7, ABCD3, MAPK8IP2, MSX1, ZBTB44, VPS9D1, FBLN5,
MFSD1, P4HA2, DNASE2, SYT12, ATP1B2, MEGF6, KIF5A, HSD17B8, COLQ, FASTKD5, DDX19A, TMEM184B, DHCR24, CNTN2, CETN1, CDK19, PRX, TBX4, CST4, PLPPR2, SRP14, GALNT10, SYNGR1, PRPF4, PSMD2,
SH3GL3, CNTNAP1, CHPF2, SZT2, MMP24OS, SYN1, RAB11FIP5, MAGEA9B, DZANK1, SUGP1, TIMM10B, EPHX1, PHC1, AMN, SIRT2, MARF1, KATNB1, CDH22, PFKFB4, ZKSCAN1, TERF2IP, PMM1, CYP17A1, GNL1, SH2B1,
FAM107A, MAPRE3, APPL2, ELOB, EIF4G3, GNA12, NCOA1, RGN, SCARB1, TTC38, CYP21A2, FAM53C, GBX1, PPP6R1, CKB, ADIPOR1, AREL1, BBS1, PINK1, BCL3, SCPEP1, WDR48, DNAJC4, POMT2, FARP2,
EMC3, FGG, SERPINE1, PCDH17, ABCB9, NELFE, ANKS1A, PDZD7, PF4, PIERCE1, PSKH1, CEP72, PALM, DLX2, TFE3, OSBPL2, CYP46A1, MMP24-AS1-EDEM2, RSPH10B2, VASH2, FECH, PTGDS, MUL1, MPC1, RUBCN,
RAB26, ZC2HC1A, FICD, QARS1, XYLT1, DYNLT3, FAM50B, SLC35E2B, CYP11B2, DGAT1, SERPINA5, NR4A1, UAP1L1, MGST3, GJB1, DOK7, ZDHHC7, SFI1, ATMIN, HAGH, CLSTN3, CHMP1B, ZNF14, WDR47, CASKIN2,
RET, VSIG2, TK2, MAP3K12, MLEC, SLC50A1, SLC9A5, ZDHHC6, FGF9, CITED2, HRH3, KLK14, TSPYL2, SPIB, HAND2, WDR91, TNFRSF13B, DLGAP3, BBOF1, YIPF5, KCNH2, SPTBN5, ATP6V0B, TPCN1, IL11,
CYP26B1, RNF11, TSPAN13, CACFD1, ATP4A, VPS35, GSDMB, SEMA3G, CASZ1, ELAVL3, MFN1, MKNK1, ZNF280B, C4A, RUSF1, WNT2, SMYD3, ETNK2, PLEKHM2, RGS10, ITIH4, CTNNBIP1, CADM1, SH3BP5, CTSW,
COL11A2, BTG1, MOXD1, LRRN3, TBX21, MAPK8IP3, C1QTNF3, SSR4, BNIP3, MARCHF3, GDF11, MYL10, PNPLA2, RHOT2, CYLD, TSPAN15, AKAP3, HCFC1R1, ZFP36, FUCA1, ATP1A3, ARFGAP3, REEP2, SALL2, CRAT,
CUX1, FOSB, SPRING1, LOC107985101, GCC2, CHMP1A, SLC39A7, GCAT, OXT, ASCL3, SYNDIG1, LMBRD1, MAP1B, NPHP4, ENGASE, OPLAH, ANKZF1, PANK2, POMT1, MAN1A1, BDNF, CNNM2, CYTH3, CRBN, CLUL1,
NRBF2, POLL, PCYOX1, NFIL3, AP3M2, BPHL, MADD, ATP6V0D1, SEMA3A, LMBR1L, UBOX5, CAMK2G, CHMP5, ZSWIM8, WASF1, CDK10, TPSD1, VASH1, SLC30A9, CRX, PCDH9, ALDH4A1, AP1B1, NFRKB, SSTR3,
SLC6A16, EDIL3, PPARD, DNAJB9, STAT2, LSR, COPB2, GABRD, PSMD4, COL1A1, HSPA12A, BCL7B, CHAC1, CPTP, CLCN6, RNF216, GOLGA3, PRB3, MCCC1, KCNA5, THTPA, LMO1, DNAAF11, NCALD, WDR73,
TLE6, CDK5R2, CTIF, KYAT1, LOC102723713, MBTPS1, COG5, DMWD, DNAAF8, DDX49, ABCA2, CRNKL1, HSPA2, CFAP44, KDELR3, HRH2, SEC61A2, LEPROTL1, LZTFL1, DCAF13, TOLLIP, PJA2, PNPLA6, BSCL2, DNAJC12

Decreased expression (1000):
CCNA2, SLC35F2, KRT14, CDC20, PLK1, KIF20A, UBE2C, CCNB2, SGK1, CDK1, DERA, ADI1, MYC, KIF4A, KIF11, DCK, S100A6, ELOVL6, PCBD1, ASPM, CDC25B, HMMR, BIRC5, FOXM1, SPAG7,
KEAP1, LPGAT1, PGM1, FXN, DSG2, ZWINT, CHEK1, HJURP, AURKB, C1QBP, TOP2A, ISOC1, TCERG1, CDC45, PFN1, AURKA, TMEM109, DEPDC1, SQOR, ANXA1, MAD2L1, SPC25, TUBB6, STAP2, POLE2,
NSMAF, CNDP2, HMGB2, TTK, TP53, DLGAP5, TLCD3A, CKS1B, FABP5, MSN, PSMB8, NFKBIA, NDC80, LMNB1, CEBPD, FHL2, KIF15, VBP1, CDCA8, ENOPH1, SUV39H1, DDIT4, S100A8, KIF14, SORBS3,
BLCAP, FIRRM, SMAGP, NUSAP1, CENPA, FBXO5, TPX2, MRPL15, NCAPH, PRC1, SREK1, PIMREG, TRIP13, SYPL1, CDK4, ZCCHC10, PBK, DCTD, RAB25, CCNB1, MKI67, MINDY1, CEP55, STMN1, ANP32B,
RFX7, TMPO, YEATS4, CCT5, CDCA3, NEK2, DEK, NEIL3, GDF15, SMC4, STAG2, BORA, PLSCR1, CLN6, PMF1-BGLAP, NUP85, MRPL58, PCF11, ASCC3, ESRP2, PTTG1, FGFBP1, EXOSC8, SCRN1, H2AZ1,
INPP4B, PSMG1, PSMB6, HOXA10, MORC3, NFKB1, GINS2, SNRPA, MAPK13, KIF23, GAR1, PSRC1, MAK16, FASN, IRAK1, AIMP1, NUP54, MBNL1, ARHGDIB, KANK1, ATF5, RACGAP1, MGST2, HNRNPA2B1, RRM2,
PHF2, BID, HMGB1, TRIM22, CLPX, IGFBP6, RPN1, MYBL2, DBF4, IL1A, PCNA, CRYBG1, UCK2, STAT6, KIF18A, BASP1, NMI, BARD1, IFI16, TM9SF3, FANCI, HOXA10-HOXA9, KIF18B, VDAC1, PPRC1,
HDGFL3, MCM9, SUCLG2, ST6GALNAC2, CENPM, SLC25A13, MT2A, MCM3, IMP4, FERMT1, CTCF, TEX10, HNRNPM, RBMX, PPP1R14B, DNAJC9, BAZ1A, TK1, ARHGAP11A, CASP3, ERCC6L, ELAC2, ABCE1, SHCBP1, POGK,
EFHD2, TROAP, SPRY2, TDP1, CENPN, MELK, PLK4, TARBP1, SRSF2, LANCL2, MAPKAPK3, TRMT5, VANGL1, PTPN9, CTPS2, REV1, SPDL1, CENPE, DTYMK, TSEN2, SMPD4, S100A10, SMNDC1, MAP4K4, TMEM267,
KCTD9, MRPL24, ANP32E, PRCC, ECT2, HNRNPAB, PALB2, METTL1, PUF60, OIP5, CDCA4, SKA1, PKP3, OXCT1, SESN1, XPO1, GTSE1, SRSF3, GINS1, MANEA, SINHCAF, MRPL9, TUBGCP3, TACC3, IL1RN,
PCCB, RGS2, PDSS1, MZT2A, GPR87, NNT, IFNGR2, TP53I3, ANXA7, CBR3, COL17A1, ST20-MTHFS, CALML5, NAT10, ARMCX5, MZT2B, TSPAN4, RAN, DHRS7, GSTO1, LSM5, KRT5, NOP16, MCM5, POMK,
NUDT15, NCAPG, CD58, CDKN3, TIMM9, TTC19, PSMC6, PCLAF, CSTA, NEK3, HMGN2, MAT2B, DCAF17, YKT6, ERBB2, NRIP1, GINS3, MPZL2, CTSL, NETO2, CUL4A, CDT1, SNRPE, PTGES3, PUM3,
HNRNPA3, ARHGEF5, REEP5, HSPD1, SPRR1B, FEN1, CTDNEP1, POLA2, GTPBP6, WDR43, HNRNPH3, EIF4E, JADE2, TFDP1, KRT15, LAD1, PMM2, WDR12, WEE1, PPP3CC, S100A2, IFITM3, SEPHS1, TRA2B, ADH5,
MRPL11, PRMT3, TIMM13, ITGAE, MCM10, TSKU, FBXO7, VRK1, BUB1, IVL, HMGB3, GJB5, PYGL, NT5E, ALDH3A1, ACOD1, HMGA1, PTPN3, BANF1, SYNCRIP, TMX1, DDX39A, POLR3E, SOAT2, MLLT11,
STX17, ATAD2B, TRMT11, AKAP8, HDAC2, MYOF, TIPIN, AP1AR, MTPAP, LRRC41, SLC3A2, LOC102724594, PSMA1, CDC25C, PSMB10, PGAM4, EIF5, MRPL23, AIMP2, HIPK3, CDK6, FOSL1, PROSER1, TLK1, NDUFAF4,
PSMD14, LSM6, RNPEP, TUBGCP4, TLR3, SLC27A3, TPBG, RAD51, APOBEC3A_B, IARS1, UBE2D3, HMGN1, ANAPC1, KRT6A, GPN1, COA3, ZFP30, HNRNPD, EOGT, INPP1, SPINK5, REXO2, LBR, TACC2, PFAS,
ESRP1, CAAP1, MCRS1, MMADHC, PTBP1, SPAG5, CAPN2, RAD51AP1, SNRPA1, DARS1, ACOT2, SLC5A6, CHEK2, WDR74, GUF1, PTMA, LSM12, SNRNP40, LY6E, SRP9, MIS18A, NUCKS1, SERPINB2, SP3, DDX56,
SENP6, DNAJC5, YARS2, PRPF38B, S100A14, DKC1, RFC3, HMGA2, PHF11, CENPU, SPRR1A, VRK2, PRKX, PAICS, MRPL12, MRPL3, BNC1, IRX4, PUS1, BUB1B, PDS5A, IGFBP7, PCBP1, CKAP2, RFWD3,
ATIC, GEMIN4, PPP4R1, YAF2, DNMT1, RAPGEFL1, RBL1, INAVA, GABPB1, ZC3H4, TUBGCP5, UFC1, HERC6, COQ2, KLK5, NCAPG2, GABPA, UGGT1, CCNC, GMFB, EPCAM, EVPL, THUMPD2, EIF6, CISD1,
MT1X, MTHFD1, PAXIP1, ERH, MRPL35, SLC25A40, RAB27A, TFCP2L1, NSD2, BRCA1, PTBP3, SIAH2, HNRNPDL, UPP1, HNRNPK, PLP2, SMARCB1, NCKAP1, TTC27, CPEB3, KDM3B, NDUFB2, IRF2, TXNDC15, ZKSCAN2,
GSTT1, NDC1, CTAGE8, CAPZA1, PROCR, KLF5, MYO5C, BAG3, SAV1, LOC128966597, ATRIP, MTHFD2L, UCHL5, FXYD3, RBM14-RBM4, CUL5, DCPS, GALNT12, GCFC2, LSM7, ADNP, MRPS7, TMSB15C, DDX60, MATR3,
SVIL, CNIH4, DUOX1, RMI1, ANP32A, INTS14, DUT, ELOF1, NIT2, H2AX, URGCP, GRID1, MAPKAPK5, MCM7, APIP, TMA16, ELP5, RRAS2, CBX5, PLEKHJ1, PPA2, SNRPG, ZMYND11, G3BP1, PA2G4,
UGT2B10, ANXA3, EEF1AKMT3, SLC35D2, MRPL39, ARHGDIA, SPTLC1, CDC25A, RANGRF, KRT6B, ST14, ANXA8L1, RIOX1, PSMA3, EPB41L4B, DNAJB14, FMR1, ZNF33B, DTL, WDHD1, ZDHHC13, MCMBP, UBQLN2, AVL9, F8A2,
HSPA8, RAD54B, GADD45GIP1, ASAP2, CNOT9, CHTOP, COG2, ARPP19, RPRD2, ARTN, GEMIN2, ASF1B, TMEM87A, MCM6, MDFIC, UQCR10, RCN1, TMEM33, BMAL2, SMN2, NIPSNAP2, SPPL2A, RAD23B, DUSP11, KRT18,
GART, ALDH7A1, CTSC, NUP42, TBC1D2, ERAP2, MTARC1, RAB27B, AVEN, RYR1, CCNF, KATNBL1, SLC16A7, DDB2, GPSM2, WDR82, PRDX4, APOLD1, GNA15, MORF4L2, MOGAT1, ICE2, DSG1, MPDU1, CRCT1,
CMAS, TASOR, CBFB, NCOR1, SRC, IFI35, CCDC59, MSL2, SRI, XRCC5, LRFN4, ITPA, HMGN4, RPE, RRN3, EXPH5, PTPN20, SMYD2, LOXL1, OTUD4, TJP2, DSC3, CRYZ, TIMCC, PTPRZ1,
MARCHF7, SRSF7, USP3, GJB3, METTL4, ZNF207, SNX5, LYZ, GPHN, MRTO4, HELLS, CYCS, RRP7A, DAZAP1, CCT3, DPY19L4, CNTRL, ZHX2, TMEM243, NOL8, CTDSP1, MGMT, NIP7, IFRD2, OVOL2,
TMOD3, SMC5, TRIM5, RAB33B, MMP14, ERO1A, HAS2, YJU2, TCEAL1, CAB39, EFEMP1, RBMS1, CBX3, BCHE, GLOD4, ALCAM, PHACTR2, BAZ2B, PARPBP, ELMO3, UGP2, MYH2, MAPK1IP1L, PPIP5K2, DNM1L,
KLHL2, FASTKD2, CKS2, CNBP, THAP4, HOXA1, HOXA2, IGF2BP2, TRIB3, CENPF, IDE, RIN2, DHFR, SLURP1, TYMS, RRS1, RBX1, TIMELESS, HAUS4, CCT4, PRR15L, ADH1C, AK6, METTL9, AHSA1,
NEMP1, TEAD4, FJX1, GTPBP8, CCT6A, SLC25A2, SPCS3, TWF1, ANXA2, ATG3, CSE1L, MRPL19, USP1, MSRA, BCLAF1, DDX28, PUDP, TCEAL4, NME1, ERLIN1, MAP2K4, NUDT1, TNIP3, PUS7L, ADGRA3,
SELENOT, HSPB1, HOXB9, RCAN3, RNF170, RIN1, KLK10, FUT3, RXYLT1, NUBP2, SOX15, WDR77, TCOF1, ENG, TCHH, HNRNPF, USP7, GABRP, HMBS, CCDC86, KIFC1, LAMP5, MPHOSPH6, HNRNPR, ADORA2B,
CTSG, BUB3, UTP20, SLC37A1, TMSB4X, GPD2, RRM1, CYREN, MYO19, DONSON, CAPN15, TICAM1, PRPS2, ACOT9, RBM10, RBM39, SCAF8, DNAAF5, COX10, BRIX1, NOL11, PPP2R2A, BCAP29, INTS7, NTHL1,
TOMM34, LSM2, KAT5, MRPS2, WDFY3, PERP, PPP2CA, HOPX, ZFX, PPP2R1A, PDGFA, HLF, SSB, LYPLA1, CCL19, PHOSPHO2-KLHL23, HADH, TXNDC9, EXO1, LAMC1, RAI1, HSPE1, THOC6, EWSR1, NIPAL2,
AKR1D1, KIF22, SRMS, RBM7, TVP23B, ACTN1, STXBP3, KRT13, SPRY1, TMEM177, LAMB1, HSD17B12, ZNF706, SLC39A1, CDHR1, DNA2, FAT2, PPP1CB, ECM1, MTM1, MRPL46, C2CD5, FADD, CCNT2, NANOG,
PTER, SULT1E1, GGCT, XIAP, COL4A6, VAV3, CDC123, MAPK6, MTMR2, CLCA2, HIRIP3, PSMC1, MYOT, PLAC8, CUTC, LASP1, KPNA3, SLC43A3, SH3YL1, RIOX2, KLK8, SMAD3, YWHAH, PNO1, ADAMTS3,
YWHAE, SERPINH1, S100A11, BLOC1S1, HINT1, FRK, PRRG4, IPO5, GGT5, TDRD3, CBLL1, EMC6, TRAPPC13, TMEM123, ZNF518A, NUP205, ANAPC10, CD44, PACSIN3, CLDN7, PTS, ZBTB7C, HOXA5, XPO7, ALG5,
NDUFS3, TGDS, AQP3, ATP2C2, NMU, SRSF10, GRAMD2B, PRKCH, POLR1F, HPRT1, CSTF2, RPP38, E2F8, SETMAR, GNL3, DARS2, SNRPB, SLC25A32, CD320, TMPRSS11E, YAP1, HGSNAT, MYH6, MCTP2, NPM1,
SLC25A15, NUP160, CETN3, PRMT5, NAV3, IPO7, IL4R, CCL15, ENTPD6, NPM3, MED28, TGFBRAP1, SYNE2, FXYD5, ACIN1, CDX1, CCND1, STK26, CHD1L, TSPAN14, SH2D4A, CRIPTO3, ASF1A, NFE2L2, PUS7,
ABT1, ALOX15B, SNX10, NDUFC1, RCC1, VWF, CHD9, WTAP, FNTA, LUC7L2, CCDC90B, TRAPPC11, TNS2, SNUPN, EHF, RAB38, SLC1A3, FAM216A, EPHA2, CELF2, DCTPP1, ECHDC1, FOXE1, FOXN2, FPGS,
IFITM2, RBM22, WDR18, BUB1B-PAK6, GBE1, CDC73, HLA-DRB4, RABGGTA, TRIP6, AZU1, CUL1, TGM1, SPHK1, RPP30, RNPS1, MAP4K5, GLMN, FBXL4, RGS20, S100A13, HEATR3, ZFP64, CCNJ, LYRM1, COL4A1
